Set: CRCGN017_MCF10A.TP53.M_24H:L04
Species: Homo sapiens
Database: Harmonizome dataset Carcinogenome Chemical Perturbation Carcinogenicity Signatures
Description: bromoethane 100.8 um perturbation at 24 h in MCF10A.TP53.M (Carcinogenome)
Set type: small molecule perturbation
Association: gene-small molecule perturbation associations by differential expression of gene following small molecule perturbation
Measurement: gene expression by L1000 assay

Increased expression (9):
CERK, AGR2, ABCB6, CCL2, GSTK1, CCNA1, ATP1A4, CENPE, COQ8A

Decreased expression (16):
- TXNDC9 (thioredoxin domain containing 9)
- SLC35F2 (solute carrier family 35 member F2)
- HMG20B (high mobility group 20B)
- DERA (deoxyribose-phosphate aldolase)
- ALDH7A1 (aldehyde dehydrogenase 7 family member A1)
- UNC50 (unc-50 inner nuclear membrane RNA binding protein)
- PDCL3 (phosducin like 3)
- REV1 (REV1 DNA directed polymerase)
- EIF5B (eukaryotic translation initiation factor 5B)
- THAP11 (THAP domain containing 11)
- TNIP1 (TNFAIP3 interacting protein 1)
- PPP2R3C (protein phosphatase 2 regulatory subunit B''gamma)
- LIPT1 (lipoyltransferase 1)
- TGFBRAP1 (transforming growth factor beta receptor associated protein 1)
- RLN2 (relaxin 2)
- PDCD10 (programmed cell death 10)
